# A549 CRIZOTINIB 10UM 24H

Organism: Homo sapiens
Source: Enrichr library Sciplex Drug Perturbation Signatures 2025
Set type: genes differentially expressed after treatment with a drug or compound
Resource: https://jaspar.elixir.no/

Up-regulated or higher (500):
AARS1, ABCA1, ABHD12, ABHD18, ABHD2, ABHD3, ABTB3, ACACA, ACSL3, ACSS2, ACTG1, ACTN4, ADAM10, ADIPOR2, AEBP2, AFF1, AFTPH, AKAP10, AKR1A1, AKR1C1, AKR1C2, AKR1C3, ALCAM, ALDH3A1, ALDH6A1,
AMBRA1, ANKRD11, ANKS1B, AP1G2, AP1M2, ARF3, ARFGEF2, ARHGAP17, ARHGAP29, ARHGEF3, ARL15, ARL4C, ARMH1, ASAH1, ASPH, ASTN2, ATG5, ATP6V1H, AUTS2, BABAM2, BAX, BCAS3, BCAT2, BCL2L1, BCL9L,
BICRAL, BLVRB, BMPR1B, BORCS5, BRAT1, BRMS1L, BTG1, CA12, CAMK2D, CANX, CAPNS1, CASP8, CCDC91, CCSER2, CD99L2, CDKL5, CDR2, CEACAM6, CHORDC1, CLCN5, CLU, CMBL, CMTM8, COL27A1, COL4A4,
CORO1B, CPPED1, CREB1, CREB3L2, CSTF3, CTDSPL, CTSA, CTSD, CTSL, CUEDC1, CXXC1, CYB5B, CYBA, CYP20A1, CYRIB, DAPK2, DCTN4, DDB2, DDHD1, DDRGK1, DENND4C, DENND5A, DFFA, DHCR24, DHCR7,
DHRS3, DIAPH2, DMXL2, DNAJC22, DOCK11, DST, DUSP3, DUSP4, DYNC1H1, EBF1, ECHDC2, EEF2, EEF2K, EFNA5, EGFL7, EIF3H, EIF5B, ELF3, ELOVL6, ENOSF1, EPB41, ERGIC1, ERGIC3, ERICH1, ERLEC1,
ERN1, ETFB, ETV5, EVL, EXOC4, EYA4, EZH1, FADS2, FAM13B, FAM222B, FASN, FBL, FCGBP, FDFT1, FDPS, FDXR, FEM1C, FHIT, FMNL2, FOXN3, FRMD5, FTH1, FTL, FUCA2, GALM,
GALNT15, GART, GCLM, GDF15, GGA3, GNAQ, GNAS, GOLGA2, GOLGA3, GPCPD1, GPR75-ASB3, GPX2, GRK5, GSTP1, GULP1, HECTD4, HECW1, HEXA, HLCS, HMGA1, HMGCS1, HSD17B12, HSD17B14, HSF1, ICE2,
IDI1, IL6R, IMMP2L, INSIG1, INVS, IRF2BP2, ITPR2, JMY, JPT2, KEAP1, KIAA0319, KIAA0586, KIAA1671, KIF3B, KIFAP3, KIFC3, KLHL8, KPNA6, KRABD5, KRCC1, KRT19, KRT7, LAMB1, LAMTOR1, LARGE1,
LBR, LCORL, LDLR, LHFPL2, LMTK2, LONP1, LOXL2, LPCAT3, LPIN1, LPP, LRBA, LRMDA, LURAP1L, MACF1, MAGI2, MAML3, MANBA, MANBAL, MAPK3, MAPK6, MAT2A, MCOLN3, MCTP1, MDM2, MGST1,
MLPH, MLXIP, MMAB, MON2, MPZ, MRPL13, MRPL30, MTFR1, MTMR9, MUSK, MVP, MYADM, MYO18A, MYO1B, MYO1E, MYO5A, MYO9A, N4BP2L2, NAA25, NBEA, NBPF10, NCOA2, NDUFA8, NEBL, NEK8,
NFAT5, NFATC3, NOP53, NOTCH3, NPAS2, NPC1, NPEPPS, NPRL3, NQO1, NRG1, NRIP1, OGDH, OPTN, OSBPL10, OSBPL1A, PACSIN2, PALLD, PAPPA, PBX1, PCBP2, PCDHB16, PCED1B, PCLO, PCYT2, PDE7B,
PDZD8, PEG10, PGPEP1, PHF14, PHGDH, PI4KA, PIGL, PIKFYVE, PIR, PITPNC1, PITPNM2, PKD1L2, PKM, PLA2G4A, PLD3, PNKP, POLR1A, PPM1H, PPM1L, PPP1CA, PPP1R9A, PPP4R3B, PRAG1, PRKCA, PRKN,
PROC, PROSER2, PRRC2C, PRXL2A, PSMD8, PTGES3, PTP4A2, PTPRG, PTPRJ, PTPRM, R3HDM2, RAB26, RAB3B, RAB7A, RABEP1, RACK1, RAPH1, RASEF, RB1, RB1CC1, RBFOX2, RBM15, RBM20, RBM41, RBM47,
RELCH, RESF1, REV3L, REXO2, RFX2, RFX7, RGS12, RGS17, RGS20, RICTOR, RND3, RNF130, RNF19A, RNF217, RNF43, RORA, RPAIN, RPH3AL, RPL10A, RPL12, RPL13A, RPL15, RPL19, RPL23, RPL27A,
RPL28, RPL30, RPL31, RPL32, RPL35, RPL35A, RPL37, RPL38, RPL7, RPL8, RPLP0, RPLP1, RPLP2, RPS11, RPS12, RPS14, RPS15, RPS16, RPS17, RPS19, RPS20, RPS27, RPS27A, RPS27L, RPS29,
RPS3, RPS5, RPS6KC1, RPS8, RPS9, RTN4, RUSC2, S100A6, SAMD5, SCAPER, SCARB1, SCD, SCRN1, SEPTIN9, SH3BGRL, SH3D19, SH3PXD2A, SHANK2, SHLD1, SIK3, SIPA1L1, SLC10A7, SLC20A1, SLC20A2, SLC25A1,
SLC25A13, SLC25A43, SLC2A6, SLC35D4, SLC6A6, SLC7A11, SLC9A7, SMARCD3, SMG6, SMIM14, SMYD3, SPG21, SPTBN1, SQLE, SQSTM1, SREBF1, SRGAP2, SSR2, ST3GAL5, STAM2, STIM1, STK39, STT3B, STX8, STXBP1,
SUMF1, SVIL, SYNE2, SYTL2, TACC1, TANC2, TBC1D16, TEX9, TFPI, THSD4, THSD7A, TJP3, TKT, TMEM120B, TMEM135, TMEM156, TMSB10, TMTC2, TOMM70, TPM2, TRAPPC6A, TRERF1, TRIB3, TRIM9, TRIO,
TRIP11, TSPAN5, TSR1, TTC28, TTC3, TTLL10, TUBA1A, TXNRD1, UBA52, UBASH3B, UBB, UBE2H, UBL4A, UBQLN1, UCHL1, UEVLD, UGDH, UNC13A, UNC13B, USP36, USP40, VAT1, VCP, VDAC2, VGLL4,
VSIG10, WAC, WASF2, WASHC3, WDPCP, WDR20, WDR59, WDSUB1, WWC3, XPNPEP1, XRN1, XYLB, YARS1, ZFHX3, ZFP14, ZNF106, ZNF207, ZNF33A, ZNF346, ZNF407, ZNF48, ZNF652, ZNF84, ZNHIT6, ZSWIM5

Down-regulated or lower (500):
ABCC1, ABCC3, ABCC4, ABL2, ACER3, ADAM17, ADCY9, ADGRG6, ADNP, AFG2A, AGO3, AHNAK2, AKR1B1, AKT3, ALDH1A1, ALDH3A2, ANAPC1, ANKFY1, ANKRD44, ANLN, ANO6, ANXA2, ANXA4, AOPEP, AP1G1,
APP, AQR, ARF4, ARHGAP11B, ARHGAP18, ARHGAP26, ARID1A, ARID1B, ARID4B, ASH1L, ASPM, ASXL1, ATAD2, ATAD5, ATP1B1, ATP2A2, ATP2B1, ATP5F1A, ATXN10, ATXN3, AXL, B4GALT1, B4GALT5, BAIAP2L1, BASP1,
BAZ1A, BCL2L13, BFAR, BIRC5, BIRC6, BRCA1, BRI3BP, BRIP1, BSG, BTBD7, C2CD5, C5, CACNA1D, CACNA2D1, CALM1, CALR, CBX5, CCDC138, CD44, CDC27, CDC42BPA, CDK13, CELSR1, CENPF, CENPP,
CEP128, CEP290, CHD1L, CHD3, CHD4, CKAP5, CMIP, CNOT10, CNOT2, CNOT4, CNTNAP3B, COBL, COL5A2, COPA, COPB1, CP, CSE1L, CSNK2A2, CSPP1, CUL5, CYP24A1, DAPK1, DCAF6, DCAF7, DCBLD2,
DDX56, DENND1A, DENND5B, DGKH, DHDDS, DHX34, DIAPH1, DIAPH3, DIDO1, DIS3L2, DNAJA1, DNMBP, DOCK1, DOCK10, DOCK5, DPP8, DPY19L1, DSG2, DSPP, ECPAS, ECT2, EDARADD, EGFR, ELF2, ELL2,
ELMO1, ENO1, EPAS1, EPHX1, ERC2, ERRFI1, ETF1, EVA1C, EXT1, EZR, FAF1, FANCA, FANCC, FANCI, FARS2, FAT1, FGA, FGB, FGD6, FGG, FLNA, FLNB, FN1, FNBP4, FNDC3B,
FOSL1, FOXK1, FOXP1, FTO, FUS, GABRB3, GALNT10, GALNT11, GALNT2, GAPDH, GEN1, GGNBP2, GLIS3, GMDS, GNPDA1, GPC6, GPHN, GPR39, GPRC5A, GPRIN3, GRAMD1B, GTF2I, H3-3B, HACD3, HDLBP,
HELLS, HERC2, HERC4, HIF1A, HIP1, HNRNPF, HNRNPU, HNRNPUL1, HSP90B1, HSPA5, HSPA9, HSPG2, IDE, IGF1R, IGFBP4, IKBKB, IL18, IL1R1, INO80, INPP4B, INTS6, IPO9, IQCB1, ITFG1, ITGB1,
JMJD1C, KANK1, KATNBL1, KCNT2, KDM2A, KDM3B, KDM5B, KIF14, KIF18B, KIF20B, KLF5, KNTC1, KRT8, KRT81, LCLAT1, LDHA, LGR4, LIMCH1, LONP2, LRP11, LRPPRC, LRRFIP2, LSM14A, LUC7L, MAP3K14,
MAP3K20, MAP4, MAP4K3, MAPK1IP1L, MCM4, MCU, MEF2A, METTL16, MGAT5, MGLL, MIDEAS, MIS18BP1, MKI67, MLLT3, MORC4, MPP3, MPRIP, MPZL1, MSI2, MSN, MTCL1, MTDH, MTREX, MTUS1, MUC5AC,
MUC5B, MYLK, MYO10, MYO19, NAMPT, NAP1L1, NAP1L4, NCAPG2, NCEH1, NCKAP5, NCOR1, NCOR2, NECTIN2, NEDD4, NEO1, NF1, NFE2L2, NFIA, NFIB, NHSL1, NLN, NOP58, NPTN, NSD2, NSD3,
NUCKS1, NUP107, NUP153, NUP160, NUP98, NVL, OGA, OLA1, P3H4, PAFAH1B1, PAK4, PALS1, PARD3, PAWR, PCDH9, PCSK6, PDE10A, PDE3A, PDE4B, PDE4D, PDE8A, PDIA3, PDIA4, PDIA6, PDLIM5,
PDXDC1, PER2, PHACTR2, PHC3, PHKB, PHLPP1, PKP4, PLAUR, PLCXD3, PLD5, PLEC, PLEKHH2, PLIN4, PLOD2, PLPP1, PMEPA1, POC1B, POLA1, POLE2, POLK, PON2, PPIB, PPM1G, PPP1R13B, PPP1R21,
PPP2R5E, PPP3CA, PRC1, PRKDC, PRPF40A, PRPF8, PRR11, PTBP3, PTCD3, PTGES2, PTGR1, PTK2, QSER1, R3HDM1, RAB10, RAB1A, RAB2A, RAD18, RALGPS2, RAP1B, RAPGEF1, RARRES1, RARS1, RBL1, RBM33,
RBM39, RBMS1, RBMS2, RBMX, RC3H1, RDX, RFWD3, RHEB, RHPN2, RIN2, RNF213, RNF216, ROBO1, ROCK2, RPAP2, RPS6KB1, RREB1, RTN3, RUVBL2, S100A4, SBF2, SCAF11, SCAF8, SCMH1, SDCCAG8,
SELENOF, SEMA3C, SETD2, SETD5, SFI1, SFT2D2, SFXN5, SIN3A, SIPA1L3, SKA2, SKIL, SLA2, SLC12A2, SLC22A3, SLC25A2, SLC35F3, SLC38A1, SLC38A9, SLC39A11, SLC41A2, SLC7A5, SMC6, SMCHD1, SMG1, SND1,
SNRPB, SNTB2, SNX6, SPATS2, SPIDR, SRBD1, SREK1, SRGAP1, SRRM1, SRRM2, SRSF10, ST6GAL2, STIL, STRN3, SUCLG2, SUMO2, SUPT5H, TAF2, TAOK1, TBC1D22A, TBC1D5, TBC1D8, TBK1, TCF12, TCF7L2,
TENT2, TFAP2A, TGM2, TGOLN2, THRB, TJP1, TLK2, TM4SF20, TM4SF4, TM9SF3, TMBIM6, TMEM164, TMEM245, TMEM248, TNS3, TNS4, TOP2A, TP53, TPI1, TPM3, TPM4, TPR, TPX2, TRA2A, TRAM1,
TRIM33, TRIP4, TRPM7, TTC7A, TUBB, UBE2K, UBE3A, UGGT2, UNK, URI1, USP25, USP3, USP34, USP53, VCL, VEZT, VIM, VMP1, VPS13A, VPS13B, VPS72, VRK2, VTI1A, WDHD1, WDR1,
WDR43, WDR62, WSB1, WWOX, WWTR1, XIAP, XPO1, XPR1, XRCC5, XRN2, YBX3, YWHAE, YWHAQ, ZBTB20, ZCCHC10, ZCCHC7, ZFAND6, ZFR, ZMAT4, ZMYM5, ZNF609, ZNF638, ZNRF3, ZRANB3, ZSWIM6
